Organism: Homo sapiens
Source: Enrichr library LINCS L1000 Chem Pert
Set type: genes differentially expressed after treatment with a drug or compound
Resource: https://clue.io/

Up-regulated or higher (69):
ABCA5 ABCA6 ADH5 AICDA ALDH4A1 AMDHD2 ANGEL2 ANK2 ARHGAP11A ARHGAP22 ARHGEF18 ARHGEF40 ARL3 ASMT BBIP1 CD4 CDK8 CES2 CHIC2 COPS7B COPS8 CORIN CXCR5 DSN1 DUSP11
EDA2R EIF2B3 EPHB1 ERAP1 FOXG1 GCAT GJD2 GRM5 GSTA1 HMOX1 HUNK HYAL4 IGFBP1 IPO13 ISL1 KAZALD1 KCND3 KRT31 KRT8P12 LGALS8 MAP2K3 MTCL1 NCK2 NFIB NHLRC2
NOSIP NPEPL1 OXCT1 PGAM1 PPP1R14B PSMB10 PSME2 RASA1 REEP4 RPA1 RREB1 SOX11 SYT1 SYT11 TAF6 TFDP1 TOMM34 TRIB1 TSPAN6

Down-regulated or lower (43):
- APOE (apolipoprotein E)
- CAT (catalase)
- MELK (maternal embryonic leucine zipper kinase)
- CAPZA2 (capping actin protein of muscle Z-line subunit alpha 2)
- ASXL2 (ASXL transcriptional regulator 2)
- AP1M2 (adaptor related protein complex 1 subunit mu 2)
- BBX (BBX high mobility group box domain containing)
- EPS15 (epidermal growth factor receptor pathway substrate 15)
- FAM131B (family with sequence similarity 131 member B)
- GPX1 (glutathione peroxidase 1)
- DNASE1L1 (deoxyribonuclease 1 like 1)
- NOL7 (nucleolar protein 7)
- ADCK2 (aarF domain containing kinase 2)
- DPT (dermatopontin)
- ICAM3 (intercellular adhesion molecule 3)
- BIRC5 (baculoviral IAP repeat containing 5)
- TMEM109 (transmembrane protein 109)
- APEH (acylaminoacyl-peptide hydrolase)
- HLTF (helicase like transcription factor)
- BCR (BCR activator of RhoGEF and GTPase)
- GNAS (GNAS complex locus)
- BSPRY (B-box and SPRY domain containing)
- ABHD6 (abhydrolase domain containing 6, acylglycerol lipase)
- SMG7-AS1 (SMG7 antisense RNA 1)
- TMCC1 (transmembrane and coiled-coil domain family 1)
- HNRNPL (heterogeneous nuclear ribonucleoprotein L)
- GAPDH (glyceraldehyde-3-phosphate dehydrogenase)
- AURKA (aurora kinase A)
- IGHM (immunoglobulin heavy constant mu)
- NREP (neuronal regeneration related protein)
- CAPRIN1 (cell cycle associated protein 1)
- RAB11FIP2 (RAB11 family interacting protein 2)
- ABCG1 (ATP binding cassette subfamily G member 1)
- GUCY1A2 (guanylate cyclase 1 soluble subunit alpha 2)
- EED (embryonic ectoderm development)
- XYLB (xylulokinase)
- EPS8 (EGFR pathway substrate 8, signaling adaptor)
- GINS3 (GINS complex subunit 3)
- CCNF (cyclin F)
- NPBWR2 (neuropeptides B and W receptor 2)
- HSPH1 (heat shock protein family H (Hsp110) member 1)
- BNC2 (basonuclin zinc finger protein 2)
- IL17RC (interleukin 17 receptor C)

Gene list: CPC006 HT115 6H-BRD-K54256913-10.0
